Organism: Homo sapiens
Source: Harmonizome dataset LINCS L1000 CMAP Chemical Perturbation Consensus Signatures
Set type: small molecule perturbation
Association: gene-small molecule associations by differential expression of gene following small molecule perturbation
Measurement: gene expression by L1000 assay

Increased expression (43):
- DDB2 (damage specific DNA binding protein 2)
- FBXL12 (F-box and leucine rich repeat protein 12)
- P4HTM (prolyl 4-hydroxylase, transmembrane)
- SESN1 (sestrin 1)
- LDB1 (LIM domain binding 1)
- CAMLG (calcium modulating ligand)
- TNFRSF10B (TNF receptor superfamily member 10b)
- TP53I3 (tumor protein p53 inducible protein 3)
- GOLGA5 (golgin A5)
- RAP1GAP2 (RAP1 GTPase activating protein 2)
- HPS6 (HPS6 biogenesis of lysosomal organelles complex 2 subunit 3)
- TP53TG1 (TP53 target 1)
- CDKN1A (cyclin dependent kinase inhibitor 1A)
- RFX5 (regulatory factor X5)
- RPS27L (ribosomal protein S27 like)
- TMEM94 (transmembrane protein 94)
- RDH14 (retinol dehydrogenase 14)
- ZNF623 (zinc finger protein 623)
- MST1 (macrophage stimulating 1)
- GSPT2 (G1 to S phase transition 2)
- PIK3IP1 (phosphoinositide-3-kinase interacting protein 1)
- PNPLA4 (patatin like domain 4, phospholipase and triacylglycerol lipase)
- CCNG2 (cyclin G2)
- TRIM22 (tripartite motif containing 22)
- UBE2Q1 (ubiquitin conjugating enzyme E2 Q1)
- IGBP1 (immunoglobulin binding protein 1)
- RASSF2 (Ras association domain family member 2)
- TTLL3 (tubulin tyrosine ligase like 3)
- ZNF189 (zinc finger protein 189)
- TAP1 (transporter 1, ATP binding cassette subfamily B member)
- TST (thiosulfate sulfurtransferase)
- AAR2 (AAR2 splicing factor)
- ANKRA2 (ankyrin repeat family A member 2)
- PDCD4 (programmed cell death 4)
- FAS (Fas cell surface death receptor)
- ACTA2 (actin alpha 2, smooth muscle)
- ARHGAP29 (Rho GTPase activating protein 29)
- SEC31B (SEC31 homolog B, COPII component)
- ACTMAP (actin maturation protease)
- WBP1L (WW domain binding protein 1 like)
- PSMB8 (proteasome 20S subunit beta 8)
- MAP3K7CL (MAP3K7 C-terminal like)
- SLFN12 (schlafen family member 12)

Decreased expression (37):
NUP205, RHOA, YARS1, PSMD1, MCM3, WDR77, CIT, NFATC3, GUF1, NUP188, SLIT2, GATAD2A, PHGDH, FOSL1, POLR1F, IMPDH1, SAE1, CHCHD3, STEAP1B, IPO8, CHST11, TPX2, DNM1, HNRNPUL2, EIF4EBP1,
DAZAP1, PYCR1, NCAPG2, KRT1, CDC6, LAD1, BUD23, TRIM25, CDCA3, GNB1L, RANBP1, DNAJC2

Gene set: K-252A
A organic heterooctacyclic compound that is a potent inhibitor of protein kinase C and is isolated from Nocardiopsis sp K-252a (Chemical Entities of Biological Interest Ontology, CHEBI_43616)
